Organism: Homo sapiens
Source: Harmonizome dataset NIBR DRUG-seq U2OS MoA Box Gene Expression Profiles
Set type: drug perturbation
Association: gene-drug perturbation associations by differential expression of gene following drug perturbation
Measurement: gene expression by RNA-seq

Increased expression (5):
PPDPF APRT PGP RPL31 C11orf65

Decreased expression (2):
- EMC10 (ER membrane protein complex subunit 10)
- HTD2 (hydroxyacyl-thioester dehydratase type 2)

Set: AE-09-IN08_1uM
Dose=1uM, 5-(2-Phenylpyrazolo[1,5-a]pyridin-3-yl)-1H-pyrazolo[3,4-c]pyridazin-3-amine, ERK2 Inhibitors;ERK1 Inhibitors targeting MAPK1, MAPK3 (Novartis, 11493598)
Link: https://pubchem.ncbi.nlm.nih.gov/compound/11493598
